Organism: Homo sapiens
Source: Enrichr library LINCS L1000 Chem Pert
Set type: genes differentially expressed after treatment with a drug or compound
Resource: https://clue.io/

Up-regulated or higher (92):
ABLIM1, ADGRG6, AKAP8, ANK3, ANO1, ASPN, ATP5MC2, BGN, CA11, CAMLG, CD55, CDK17, CDK19, CDKN1A, CDKN2C, CEACAM5, COL10A1, COL1A1, COL3A1, CPS1, CPT1A, CYP1B1, CYP4B1, CYTH1, EDN1,
F2R, FOXO4, GAB2, GADD45B, GATA3, GCH1, GDF15, GDI1, GNB5, GREM1, GSN, HAUS4, HDAC6, HNRNPL, HOXA5, HOXC6, HSD17B11, INHBA, INSM1, INSR, IRS1, ISYNA1, KDM5A, LAMP5, LIG1,
LIMS1, LMO2, MARCKSL1, MEIS2, MICB, MTSS1, MTUS1, MUM1, MYO6, NFIB, NOP53, PDLIM5, PIH1D1, POSTN, PSD3, PSIP1, RAB40B, RPL22, RPS27L, RPS6KA5, RTN2, S100P, SAT1, SFRP4, SGK1,
SLC25A14, SLC25A6, SLC5A6, SOX4, STK38L, SULF1, SYNE2, TCF7L2, TGIF1, THBS4, TMSB15A, TNFSF10, TNNT1, TSPAN8, TSPYL4, WDR13, YBX3

Down-regulated or lower (140):
ABCG2, ACKR1, ADI1, ADM, AK4, ALDOC, ALOX5, ALOX5AP, ANGPT1, ASNS, ATP2B4, BCAT1, BCL2A1, BHLHE40, BHLHE41, BHMT2, BNIP3, C3, CADM1, CASP8, CAV1, CAVIN1, CCDC86, CCL2, CCT2,
CD163, CD36, CD58, CD59, COXFA4L2, CP, CRYAB, CTSZ, CX3CR1, CYP51A1, DBI, DDIT4, DENND1B, DHCR24, DHCR7, DMTF1, EGLN3, EIF5, ELF5, ELOVL6, ENO1, FABP5, FADS1, FAH, FAM162A,
FKBP14, FOSL1, GALNT14, GPI, HAPLN1, HILPDA, HK1, HK2, HMGCS1, HMOX1, HSPB8, IGFBP2, IGFBP3, IGFBP4, IGFBP6, INSIG1, ITM2A, JCHAIN, JUN, KCNJ16, KRT14, L1CAM, LCN2, LOC100505650, LOX,
LPIN1, LSS, MAFB, MAOB, MAP2K3, ME1, MMP7, MSMO1, NFIL3, NRCAM, ODC1, OXSR1, P4HA1, PAX8, PCOLCE2, PEA15, PGK1, PGM1, PHLDA1, PHLDA2, PKM, PLOD2, PON2, POP4, PPIC,
PPP1R3C, PRDX4, PRKCA, PSMG1, PTN, QPRT, RHOBTB3, RIOX2, S100A11, S100A8, S100A9, SCD, SCRG1, SERPINE2, SHC1, SLC16A3, SLC2A1, SLC2A6, SLC7A5, SLPI, SPAG4, SRPRB, STC1, STEAP1, TARBP1,
TCTN1, TENT5C, TFRC, TMED10, TMEM100, TNC, TNFAIP2, TNFRSF12A, UCHL3, UPP1, VSIG4, WFDC2, WNT5A, ZIC1, ZW10

Set: LJP008 HA1E 24H-GSK-1059615-1.11
